CB-42-EI79_0.01uM
Homo sapiens, Harmonizome dataset NIBR DRUG-seq U2OS MoA Box Gene Expression Profiles

Dose=0.01uM, Fludarabine Phosphate, Purine Antagonists targeting DCK, POLA1, RRM1 (Novartis, 30751)

Link: https://pubchem.ncbi.nlm.nih.gov/compound/30751
Set type: drug perturbation
Association: gene-drug perturbation associations by differential expression of gene following drug perturbation
Measurement: gene expression by RNA-seq

Increased expression (36):
- TIMM8B (translocase of inner mitochondrial membrane 8 homolog B)
- RPL34 (ribosomal protein L34)
- CDC20 (cell division cycle 20)
- SRP14 (signal recognition particle 14)
- RPL11 (ribosomal protein L11)
- ATP5MF (ATP synthase membrane subunit f)
- RPLP1 (ribosomal protein lateral stalk subunit P1)
- RPS28 (ribosomal protein S28)
- RPL28 (ribosomal protein L28)
- KBTBD8 (kelch repeat and BTB domain containing 8)
- NUDC (nuclear distribution C, dynein complex regulator)
- RPL35A (ribosomal protein L35a)
- RPS9 (ribosomal protein S9)
- LGALS1 (galectin 1)
- STOML2 (stomatin like 2)
- RNF181 (ring finger protein 181)
- SF3B6 (splicing factor 3b subunit 6)
- POLR2F (RNA polymerase II, I and III subunit F)
- UBB (ubiquitin B)
- NDUFA11 (NADH:ubiquinone oxidoreductase subunit A11)
- RPS11 (ribosomal protein S11)
- TNNT1 (troponin T1, slow skeletal type)
- RPS19 (ribosomal protein S19)
- PSME1 (proteasome activator subunit 1)
- FAU (FAU ubiquitin like and ribosomal protein S30 fusion)
- PFDN2 (prefoldin subunit 2)
- PPDPF (pancreatic progenitor cell differentiation and proliferation factor)
- S100A11 (S100 calcium binding protein A11)
- NDUFB11 (NADH:ubiquinone oxidoreductase subunit B11)
- RPS26 (ribosomal protein S26)
- IFITM3 (interferon induced transmembrane protein 3)
- VAPA (VAMP associated protein A)
- RANBP1 (RAN binding protein 1)
- UBA52 (ubiquitin A-52 residue ribosomal protein fusion product 1)
- VIM (vimentin)
- SNRPD2 (small nuclear ribonucleoprotein D2 polypeptide)

Decreased expression (18):
POLR2A, BMERB1, DNMT1, CTNNA1, FKBP4, DHRS2, DYNC1H1, MED10, DCAF12, TUBB6, ADI1, SLC22A17, CTCF, PROC, CTPS1, GPR108, HNRNPF, PIGO
